Organism: Homo sapiens
Source: Enrichr library LINCS L1000 Chem Pert
Set type: genes differentially expressed after treatment with a drug or compound
Resource: https://clue.io/

Up-regulated or higher (36):
- ACO2 (aconitase 2)
- ADGRB3 (adhesion G protein-coupled receptor B3)
- AKT1 (AKT serine/threonine kinase 1)
- ALG12 (ALG12 alpha-1,6-mannosyltransferase)
- APOC4 (apolipoprotein C4)
- ASGR2 (asialoglycoprotein receptor 2)
- ATAT1 (alpha tubulin acetyltransferase 1)
- ATXN7L1 (ataxin 7 like 1)
- BNC2 (basonuclin zinc finger protein 2)
- BRCA2 (BRCA2 DNA repair associated)
- CALM1 (calmodulin 1)
- CAPN1 (calpain 1)
- CDKN2A (cyclin dependent kinase inhibitor 2A)
- CDKN2D (cyclin dependent kinase inhibitor 2D)
- CEP97 (centrosomal protein 97)
- CGREF1 (cell growth regulator with EF-hand domain 1)
- CXCR1 (C-X-C motif chemokine receptor 1)
- DENR (density regulated re-initiation and release factor)
- DHRS2 (dehydrogenase/reductase 2)
- DNAH3 (dynein axonemal heavy chain 3)
- EEF1E1 (eukaryotic translation elongation factor 1 epsilon 1)
- EIF4E2 (eukaryotic translation initiation factor 4E family member 2)
- FAM120A (family with sequence similarity 120 member A)
- FBXO11 (F-box protein 11)
- FEV (FEV transcription factor, ETS family member)
- GATA3 (GATA binding protein 3)
- GPR161 (G protein-coupled receptor 161)
- HADHB (hydroxyacyl-CoA dehydrogenase trifunctional multienzyme complex subunit beta)
- IGHM (immunoglobulin heavy constant mu)
- IKBKB (inhibitor of nuclear factor kappa B kinase subunit beta)
- KYAT3 (kynurenine aminotransferase 3)
- MMP1 (matrix metallopeptidase 1)
- RAB27A (RAB27A, member RAS oncogene family)
- SCP2 (sterol carrier protein 2)
- SYNE2 (spectrin repeat containing nuclear envelope protein 2)
- TP53 (tumor protein p53)

Down-regulated or lower (70):
ADCK2, ALDH3A2, ATP5F1D, ATP6V1C1, ATXN1, CALU, CASP1, CLCNKB, DCAF11, DIMT1, DLEC1, DTNA, DTX2, ELSPBP1, EPHX2, EXT1, HAVCR1, HSPG2, IBTK, IFNA14, IFNW1, IGF2R, IGFALS, IL12A, IL15,
INPP5B, INPP5D, IQCH, IQSEC3, IREB2, KDM4A, KDM6A, KLK13, KRT16, L1CAM, L1TD1, LAMB4, MCFD2, MCUR1, MEAK7, NEUROD6, NOX1, NOX4, NPAS2, NPEPL1, NPHS1, NRP1, NRXN3, NUP188, PPID,
PPP2R3B, PRX, PTPN13, PTPN21, RALBP1, REEP4, RPA1, RREB1, SERPINB13, SIRT3, SLC27A3, SOX11, TBC1D1, TGM2, WASHC3, WASHC4, WNT7A, WSB2, ZFAND5, ZNF492

Gene set: CPC013 VCAP 24H-BRD-K49861754-10.0
